LJP006 HME1 24H-WZ-4-145-3.33
Homo sapiens, Enrichr library LINCS L1000 Chem Pert

Set type: genes differentially expressed after treatment with a drug or compound
Resource: https://clue.io/

Up-regulated or higher (133):
- ABCC3 (ATP binding cassette subfamily C member 3)
- ABHD4 (abhydrolase domain containing 4, N-acyl phospholipase B)
- ACTA2 (actin alpha 2, smooth muscle)
- ACTG2 (actin gamma 2, smooth muscle)
- AKR1C1 (aldo-keto reductase family 1 member C1)
- AMIGO2 (adhesion molecule with Ig like domain 2)
- ANXA1 (annexin A1)
- ANXA4 (annexin A4)
- ARID5B (AT-rich interaction domain 5B)
- ATP2B4 (ATPase plasma membrane Ca2+ transporting 4)
- BASP1 (brain abundant membrane attached signal protein 1)
- BEX3 (brain expressed X-linked 3)
- C1R (complement C1r)
- C1S (complement C1s)
- C5 (complement C5)
- CALD1 (caldesmon 1)
- CCDC92 (coiled-coil domain containing 92)
- CD46 (CD46 molecule)
- CDH3 (cadherin 3)
- CDIPT (CDP-diacylglycerol--inositol 3-phosphatidyltransferase)
- CFD (complement factor D)
- CNN1 (calponin 1)
- COL1A1 (collagen type I alpha 1 chain)
- COMT (catechol-O-methyltransferase)
- CREG1 (cellular repressor of E1A stimulated genes 1)
- CRYAB (crystallin alpha B)
- CTSB (cathepsin B)
- DKK3 (dickkopf Wnt signaling pathway inhibitor 3)
- DRAM1 (DNA damage regulated autophagy modulator 1)
- DSE (dermatan sulfate epimerase)
- DSP (desmoplakin)
- EFNA1 (ephrin A1)
- EPHX1 (epoxide hydrolase 1)
- ERBB2 (erb-b2 receptor tyrosine kinase 2)
- FBLN1 (fibulin 1)
- FST (follistatin)
- FTH1 (ferritin heavy chain 1)
- GAA (alpha glucosidase)
- GABARAPL1 (GABA type A receptor associated protein like 1)
- GADD45B (growth arrest and DNA damage inducible beta)
- GAS6 (growth arrest specific 6)
- GBP1 (guanylate binding protein 1)
- GOLGA8A (golgin A8 family member A)
- GOLGA8B (golgin A8 family member B)
- GPNMB (glycoprotein nmb)
- GRN (granulin precursor)
- GSDME (gasdermin E)
- HACD1 (3-hydroxyacyl-CoA dehydratase 1)
- HEG1 (heart development protein with EGF like domains 1)
- HLA-B (major histocompatibility complex, class I, B)
- HLA-DQA1 (major histocompatibility complex, class II, DQ alpha 1)
- HLA-E (major histocompatibility complex, class I, E)
- HLA-F (major histocompatibility complex, class I, F)
- IDS (iduronate 2-sulfatase)
- IFI6 (interferon alpha inducible protein 6)
- IFITM1 (interferon induced transmembrane protein 1)
- IGF1R (insulin like growth factor 1 receptor)
- IGFBP3 (insulin like growth factor binding protein 3)
- IRF6 (interferon regulatory factor 6)
- IRS1 (insulin receptor substrate 1)
- ISG15 (ISG15 ubiquitin like modifier)
- JAG1 (jagged canonical Notch ligand 1)
- KRT13 (keratin 13)
- KRT4 (keratin 4)
- LAMB2 (laminin subunit beta 2)
- LAMP2 (lysosome associated membrane protein 2)
- LBH (LBH regulator of Wnt signaling pathway)
- LEPR (leptin receptor)
- LEPROT (leptin receptor overlapping transcript)
- LGALS3 (galectin 3)
- LGALS3BP (galectin 3 binding protein)
- LMOD1 (leiomodin 1)
- MAF (MAF bZIP transcription factor)
- MAFF (MAF bZIP transcription factor F)
- MFGE8 (milk fat globule EGF and factor V/VIII domain containing)
- MID1 (midline 1)
- MME (membrane metalloendopeptidase)
- MVP (major vault protein)
- MXI1 (MAX interactor 1, dimerization protein)
- MXRA5 (matrix remodeling associated 5)
- MYL9 (myosin light chain 9)
- N4BP2L1 (NEDD4 binding protein 2 like 1)
- NBR1 (NBR1 autophagy cargo receptor)
- NUPR1 (nuclear protein 1, transcriptional regulator)
- OPN3 (opsin 3)
- ORAI3 (ORAI calcium release-activated calcium modulator 3)
- OXTR (oxytocin receptor)
- PALLD (palladin, cytoskeletal associated protein)
- PAMR1 (peptidase domain containing associated with muscle regeneration 1)
- PCSK5 (proprotein convertase subtilisin/kexin type 5)
- PDGFD (platelet derived growth factor D)
- PERP (p53 apoptosis effector related to PMP22)
- PHF20 (PHD finger protein 20)
- PIM1 (Pim-1 proto-oncogene, serine/threonine kinase)
- PKIG (cAMP-dependent protein kinase inhibitor gamma)
- PLEKHA5 (pleckstrin homology domain containing A5)
- PYCARD (PYD and CARD domain containing)
- QPRT (quinolinate phosphoribosyltransferase)
- RABGAP1 (RAB GTPase activating protein 1)
- RARRES1 (retinoic acid receptor responder 1)
- RASSF2 (Ras association domain family member 2)
- RSRP1 (arginine and serine rich protein 1)
- S100A7 (S100 calcium binding protein A7)
- SAT1 (spermidine/spermine N1-acetyltransferase 1)
- SEMA5A (semaphorin 5A)
- SERINC5 (serine incorporator 5)
- SERPINB9 (serpin family B member 9)
- SIDT2 (SID1 transmembrane family member 2)
- SLC47A1 (solute carrier family 47 member 1)
- SLC67A1 (solute carrier family 67 member 1)
- SPATA20 (spermatogenesis associated 20)
- SPINK2 (serine peptidase inhibitor Kazal type 2)
- SQSTM1 (sequestosome 1)
- ST3GAL5 (ST3 beta-galactoside alpha-2,3-sialyltransferase 5)
- ST6GALNAC2 (ST6 N-acetylgalactosaminide alpha-2,6-sialyltransferase 2)
- SULT1A1 (sulfotransferase family 1A member 1)
- TACSTD2 (tumor associated calcium signal transducer 2)
- TAGLN (transgelin)
- TCEAL4 (transcription elongation factor A like 4)
- TGFB1I1 (transforming growth factor beta 1 induced transcript 1)
- TNFAIP2 (TNF alpha induced protein 2)
- TP53 (tumor protein p53)
- TPM1 (tropomyosin 1)
- TPM2 (tropomyosin 2)
- TPP1 (tripeptidyl peptidase 1)
- TPST2 (tyrosylprotein sulfotransferase 2)
- TRAM1 (translocation associated membrane protein 1)
- TRAM2 (translocation associated membrane protein 2)
- TRIM16 (tripartite motif containing 16)
- TRIM22 (tripartite motif containing 22)
- VAT1 (vesicle amine transport 1)
- VNN1 (vanin 1)
- ZNF589 (zinc finger protein 589)

Down-regulated or lower (154):
VARS1, TFF1, TMPO, NPY, POLR3K, SLC25A46, DEPDC1, MKI67, DTL, SMC4, LTF, HMMR, FBXO5, NEK2, GPD1L, DLGAP5, PSRC1, CCT2, UBE2S, CXCL13, RFC5, CDC6, STX1A, PRSS2, MMP1,
MCM10, ILF2, KIF20A, FABP4, MYBL1, CENPU, ENO1, ASPM, ATAD2, H2AX, CENPF, TSPAN13, MELK, CENPE, CCNF, TOP2A, HAT1, CDKN3, EZH2, KIF18B, ACSL1, TPX2, CDCA8, CDC25A, APOBEC3B,
SUV39H1, FKBP5, MAD2L1, LYZ, CENPA, AURKA, ENPP2, NET1, GINS1, YKT6, ZWINT, RTN1, NCAPG2, NDC80, TYMS, KIF4A, LAMP5, PBK, PLK1, CCNB2, SPON1, TSPAN8, STMN1, VRK1, PRC1,
SPP1, NCAPG, NSD2, HMGB2, TRIP13, HJURP, CKS2, CCL19, ZWILCH, SPC25, LPL, SNAP25, TTK, TK1, EIF4E, CCNE2, SMC2, ITPR1, RACGAP1, PCSK1, ITGA6, GINS2, MYCBP, HSPD1, DHRS2,
H4C3, POLD2, BUB1B, BIRC5, SHCBP1, LMNB2, UBE2C, NFIB, ECT2, KIF11, MAP4K4, PRSS3, GTSE1, TACC3, FOXM1, CEP15, CKS1B, CIT, TGFBR2, IGL, KPNA2, BUB1, LMNB1, NCAPH, DCK,
CDK1, KIF15, MMP9, CEP55, CDCA3, DBF4, LBR, AURKB, RFC3, ETV1, KIF14, NUSAP1, PCLAF, FANCI, RRM2, UAP1, CCNA2, IFRD2, PPP3CA, MCM7, PARP2, CDC20, RPA3, FEN1, CCNB1,
BOP1, PTTG1, NRGN, SRM
